Organism: Homo sapiens
Source: Enrichr library LINCS L1000 Chem Pert
Set type: genes differentially expressed after treatment with a drug or compound
Resource: https://clue.io/

Up-regulated or higher (65):
- ADO (2-aminoethanethiol dioxygenase)
- AKR1C3 (aldo-keto reductase family 1 member C3)
- ANXA1 (annexin A1)
- AREG (amphiregulin)
- ATF3 (activating transcription factor 3)
- ATP11B (ATPase phospholipid transporting 11B (putative))
- BAMBI (BMP and activin membrane bound inhibitor)
- BHLHE40 (basic helix-loop-helix family member e40)
- BTG1 (BTG anti-proliferation factor 1)
- CASP3 (caspase 3)
- CCR7 (C-C motif chemokine receptor 7)
- CD44 (CD44 molecule (IN blood group))
- CDKN1B (cyclin dependent kinase inhibitor 1B)
- CELF2 (CUGBP Elav-like family member 2)
- CHIC2 (cysteine rich hydrophobic domain 2)
- CPE (carboxypeptidase E)
- CYP1A1 (cytochrome P450 family 1 subfamily A member 1)
- CYP1B1 (cytochrome P450 family 1 subfamily B member 1)
- CYTH1 (cytohesin 1)
- DHRS2 (dehydrogenase/reductase 2)
- DST (dystonin)
- EGR2 (early growth response 2)
- ENC1 (ectodermal-neural cortex 1)
- EXOSC4 (exosome component 4)
- FHL1 (four and a half LIM domains 1)
- FZD7 (frizzled class receptor 7)
- HOXA5 (homeobox A5)
- HOXC6 (homeobox C6)
- ID1 (inhibitor of DNA binding 1)
- ID2 (inhibitor of DNA binding 2)
- ID3 (inhibitor of DNA binding 3)
- IGF2BP3 (insulin like growth factor 2 mRNA binding protein 3)
- IGFBP2 (insulin like growth factor binding protein 2)
- IGFBP5 (insulin like growth factor binding protein 5)
- KLF10 (KLF transcription factor 10)
- KLF4 (KLF transcription factor 4)
- KLF6 (KLF transcription factor 6)
- KRT6B (keratin 6B)
- KYNU (kynureninase)
- MAFF (MAF bZIP transcription factor F)
- MAGEA3 (MAGE family member A3)
- MAGEA6 (MAGE family member A6)
- MCL1 (MCL1 apoptosis regulator, BCL2 family member)
- MX1 (MX dynamin like GTPase 1)
- MYC (MYC proto-oncogene, bHLH transcription factor)
- NELL2 (neural EGFL like 2)
- NR3C1 (nuclear receptor subfamily 3 group C member 1)
- NRIP1 (nuclear receptor interacting protein 1)
- NRN1 (neuritin 1)
- PCP4 (Purkinje cell protein 4)
- PLCB4 (phospholipase C beta 4)
- PRNP (prion protein (Kanno blood group))
- PROS1 (protein S)
- PTGER4 (prostaglandin E receptor 4)
- RPS4Y1 (ribosomal protein S4 Y-linked 1)
- SERPINA3 (serpin family A member 3)
- SERTAD2 (SERTA domain containing 2)
- SFRP1 (secreted frizzled related protein 1)
- SPAG4 (sperm associated antigen 4)
- TGFA (transforming growth factor alpha)
- TIMP1 (TIMP metallopeptidase inhibitor 1)
- TIPARP (TCDD inducible poly(ADP-ribose) polymerase)
- TXNL4B (thioredoxin like 4B)
- WEE1 (WEE1 G2 checkpoint kinase)
- ZBTB16 (zinc finger and BTB domain containing 16)

Down-regulated or lower (33):
ATP6V0E1 BCAT1 BGN BHMT2 CCNE2 CLDN10 COL11A1 CTBP1 ETV1 FOLR1 HAPLN1 HGF HSPA1A KDELR3 LCN2 LOC100505650 ME1 MME MPPED2 MYLK NRIP3 OLFML3 OLR1 PCYOX1 PODXL
PPFIBP1 PPP1R3C RPL37A RRAGD SCD SLC1A1 TNFSF10 VAT1

Gene list: LJP006 SKBR3 3H-QL-XII-47-0.37
